# Ahr Directs Braf Metastastic GSE104869 2

Organism: Homo sapiens
Source: Enrichr library RNAseq Automatic GEO Signatures Human
Set type: genes differentially expressed between conditions of a GEO RNA-seq study

Up-regulated or higher (250):
A2M ABAT AC012314.1 AC012314.2 AC012314.3 AC012314.4 AC012314.5 AC012314.6 AC090094.1 AC255361.1 ACSL3 ADAM12 ANKRD9 APBA2 APOD APOE ARMC9 ASAH1 ATRNL1 BASP1 BCAS3 BMF C1orf21 CACNA1H CADM4
CAPN3 CBLN1 CCNB1IP1 CD63 CD96 CDK18 CEACAM1 CEMIP2 CHST11 CNDP1 COL6A2 COMMD6 CORO2B COX7B COX7C CPQ CSRP2 CST2 CTNNA1 CTNNBIP1 CTSB CYGB CYP1A1 CYP27A1 DBI
DCT DENND2A DIRAS1 DNER DSTYK EEF1A1 EEF1G EGFL7 EIF3L EIF4EP2 ELFN2 ETFB FCRLA FDFT1 FGF14 FN1 FRMD5 FTH1 FXYD3 FXYD6 GAGE1 GAGE12F GAGE12G GAGE13 GNAI1
GOLGA7B GPAT4 GPR143 GPRC5B GSN GSTO1 HDAC5 HEY2 HLA-A HLA-B HLA-F HMG20B HMGCR HRK IER5 IFI30 IFI6 IGSF8 IL10 INPP4B INSIG1 ITIH5 ITM2C IVNS1ABP JAKMIP2
KIF1A KIF26B KIT KLHDC8B LAMC1 LGALS3 LGI3 LIMK2 LRRC75A LRRC8A LUM MFSD12 MGAM2 MGP MMP2 MXD4 NALF2 NAT16 NBL1 NDUFV2 NDUFV2P1 NIPSNAP1 NOP53 NPC2 NQO1
NSG1 OLFM2 OPN3 OXNAD1 PDE7B PFDN5 PHGDH PHLDA3 PIR PLPP2 PMEL PODXL2 PRDM2 PREX1 PRXL2A QPRT RAB3B RDH8 RFTN1 RGS10 RNASE1 ROPN1B RP11-298I3.5 RP11-566K11.2 RP11-726G1.1
RP13-726E6.2 RP3-403A15.5 RPL10 RPL10A RPL11 RPL12 RPL13 RPL13A RPL14 RPL15 RPL17 RPL17-C18orf32 RPL18 RPL18A RPL19 RPL23 RPL23A RPL24 RPL26 RPL27A RPL29 RPL3 RPL30 RPL31 RPL32
RPL34 RPL35 RPL35A RPL36A RPL37 RPL37A RPL39 RPL4 RPL41 RPL5 RPL6 RPL7 RPL7A RPL9P8 RPLP0 RPLP1 RPS10 RPS11 RPS14 RPS15A RPS16 RPS17 RPS18 RPS19 RPS20
RPS23 RPS25 RPS27 RPS29 RPS3 RPS3A RPS4Y1 RPS5 RPS6 RPS7 RPS8 RPSA RRAS RTF2 RTN4RL1 SAT1 SEPTIN4 SHISA2 SLC12A7 SLC23A2 SLC25A6 SLC7A8 SNAI2 SNX9 SPOCK1
SREBF2 SSR4 ST6GAL1 STMN3 STX8 TANGO2 TBC1D16 TEKTIP1 TIPARP TKT TLE2 TMCC2 TMEM256 TNFRSF21 TNNT1 TOMM7 TPT1 TTYH3 TYR UBB VGF WLS YWHAH ZNF706 ZNF862

Down-regulated or lower (250):
AAK1, ABCE1, ABHD12B, AC009299.4, AC097374.2, AC240274.1, ACTN1, AEBP1, AMACR, AMOTL2, ANP32E, AP000769.1, AP5Z1, ARID3B, ASCC3, ATXN3, BAMBI, BCLAF1, BEND3P2, BMI1, BMP2K, BRCA2, C5orf22, CACNA2D1, CALB1,
CALM1, CBFB, CDK2AP1, CELF2, CGN, CLIC4, CMPK1, CNKSR2, COL5A1, CPT1A, CRY1, CRYAB, CRYBB2P1, CTC-260F20.3, CXADR, CYCS, DDAH1, DDX21, DENR, DIDO1, DLAT, DNAJC13, DPY19L1, DPYSL2, DPYSL5,
DRD4, DSC2, DST, DUSP6, DYRK1A, EDIL3, EIF1AX, EIF3C, EMB, ENAH, ENOSF1, ESPL1, ESPNL, ETNPPL, FAM13B, FAM3C, FHOD3, FIGNL1, FKBP5, FOXK1, GABRP, GAR1, GARS1, GMFB, GNB4,
GOLGA8B, GPD2, GREB1, GTF2A1, GTF2IP13, GXYLT2, HAPSTR1, HELZ, HHLA1, HK1, HNRNPA2B1, HNRNPH1, HNRNPM, HSPA4L, ID1, ID2, IKBKGP1, ITGA6, ITGB8, ITK, KIF5B, KIR3DX1, KLF2, KPNA3, KRAS,
LAMB1, LATS1, LCOR, LIMA1, LIMCH1, LONRF2, LRAT, LRRK1, LTB4R, LTB4R2, LTBP1, LY6G5B, MAP1B, MAPK1IP1L, MARCKS, MBNL1, MCL1, MCOLN2, MCOLN3, MCUB, MDN1, MICAL2, MINAR1, MLIP, MMGT1,
MSH5-SAPCD1, MTDH, MTHFD2, NADSYN1, NBEAL1, NBPF1, NCEH1, NCR3LG1, NEFL, NEIL1, NFIB, NIP7, NKTR, NLN, NLRP1, NPIPB5, NSF, NUDT4, NUPR1, OR2H2, OTUD7B, PABIR2, PABPC1L, PBRM1, PCLO,
PDE12, PER3, PERP, PGGT1B, PI15, PI4K2B, PLEKHB2, PLXDC2, PMP22, POLR3G, PRKAR2B, PRUNE2, PSAT1, PTER, PTMA, PTP4A1, PURB, QSER1, RAPH1, RBL1, RBM26, RBM3, RBMS1, RCAN1, RFC3,
RIF1, RIMKLB, RNF138, RNF149, RP11-12A20.6, RP11-206L10.2, RP11-347C12.1, RP11-468E2.2, RPS6KA5, SCGB3A2, SCIN, SEC11C, SEPTIN11, SFT2D2, SHCBP1, SIRT1, SKIL, SLAIN1, SLC25A32, SLC27A3, SLC35G1, SLC39A14, SLC43A3, SLC4A2, SLC7A11,
SLC7A4, SMAD6, SMIM15, SMNDC1, SNAI1, SNX18, SOAT1, SPCS3, SRPX, SRRM2, SRSF1, SUPT6H, SUZ12, SVIP, SYNCRIP, SYPL1, SZT2, TAF13, TAF9B, TBC1D3K, TEX15, TGFBRAP1, TLK1, TMED5, TNFRSF13C,
TPPP, TRIM66, TRMT6, TSPY4, TULP4, UAP1L1, UBE4A, USP24, UTP11, UTRN, WASH5P, WDR90, WNK1, WNK3, YJEFN3, ZBED10P, ZBTB24, ZDHHC11B, ZDHHC21, ZFYVE16, ZMYM1, ZNF114, ZNF300, ZNF462, ZNF789

Study: GSE104869
